CB-02-XL81_0.1uM
Homo sapiens, Harmonizome dataset NIBR DRUG-seq U2OS MoA Box Gene Expression Profiles

Dose=0.1uM, Deoxypodophyllotoxin, Cyclooxygenase-2 Inhibitors;Angiogenesis Inhibitors;Non-Steroidal Antiinflammatory Drugs targeting CASP3, PTGS2 (Novartis, 345501)

Link: https://pubchem.ncbi.nlm.nih.gov/compound/345501
Set type: drug perturbation
Association: gene-drug perturbation associations by differential expression of gene following drug perturbation
Measurement: gene expression by RNA-seq

Increased expression (450):
TAGLN, MT2A, KRT17, ATP6V0B, CSRP1, SDC4, HRNR, INSL4, UPP1, PLAUR, PDLIM4, PCSK7, CCL3, LINC02762, RHOC, EIF6, SPHK1, RANGAP1, PHLDA2, HSPA8, SMAGP, TIMP1, MYL9, ZNF593, CDC20,
DVL1, MRPS34, ARFGAP1, SLC52A2, SSR3, KISS1, ZYX, TGM2, AUP1, ARPC4-TTLL3, ITPA, TIMM13, TOMM40, TRPM2, TRIB3, SH3GL1, MAP7D1, SEMA7A, SYNGR2, EIF4EBP1, PFDN2, SPNS1, IL18, HMGA1, HGS,
CCNB1, IL24, MICALL1, WDR74, C11orf24, ID3, NOP16, ADRM1, DHX37, TSPO, LTBR, MAP2K3, RPS19BP1, CLIC1, MAPKAPK2, FBXW5, EEF1AKMT4, ATG101, PHC2, WDR1, GUK1, IL11, RNF145, KRTAP2-3, HSP90AB1,
KRT34, TMBIM6, PPY, IMP4, MT1E, EXOSC4, TMEM147, YIF1A, PLK1, IPO4, CHPF, AMPD2, EPHA2, SLC39A13, KLF16, KIFC3, MLF2, MAPKAPK3, SYTL3, CNN1, ARC, UBALD2, CD63, BOP1, CD44,
CIB1, HMOX2, OSBP2, YDJC, ETV4, PES1, PTPRF, SLC19A1, ATAD3B, NFKBIE, JMJD6, PSMD3, GADD45GIP1, ZNF598, VGF, PFN1, TM4SF1, PRMT1, MYDGF, TMEM208, FKBP4, FOSL1, CTTN, MRPL12, ACTG2,
DLGAP4, ARFRP1, SCG5, HLA-E, ARID5A, TRAF1, IRAK1, RHOF, FASTKD4, POTEF, AEN, MFSD12, RPSA, CDC42EP1, TNIP1, UBTD1, B4GALT2, ROBO4, POLR2C, FAU, OCIAD2, EXTL3, CLUH, RRP1B, MRPL52,
SLC3A2, DUS1L, TGFB1I1, SELENOM, EMILIN2, FOXD1, SZRD1, NIBAN2, TOMM34, NCLN, TMBIM1, WDR46, CCL4, CD81, PYCR1, GSTP1, AURKAIP1, MFSD2B, IFRD2, TRABD, TXNL4A, PPIF, SNU13, GSTO1, CD59,
PIM3, MAFF, PSMG3, RPS2, HLA-A, COTL1, TPD52L2, UQCRFS1, LRRC59, ARHGAP22, BIRC5, SNRPB, GALE, FRMD6, IL32, SH2D5, NUDC, SLC25A39, CLMB, EFHD2, PSMB3, MYL12B, RACK1, ENTPD6, SEC61A1,
RNF126, NME1, HLA-B, RIPOR1, RRP12, NPDC1, POP7, SLC66A2, BAK1, SPRR2D, NR4A3, MRPS2, SIGMAR1, NELFB, RPL8, SACK1G, TRAF4, TPI1, SRMS, NHP2, PPM1F, MRPL36, ATAD3A, SURF4, NXF1,
CAPN2, PIEZO1, DHX30, ARHGDIA, YRDC, ESRRA, SPOCD1, RGMB, CAMK2N1, FARSA, QSOX1, VASP, TNFRSF12A, TIMM50, GPSM1, FGF1, PTTG1, PLPP2, EMP3, RHBDF2, SCYL1, UBA52, FASN, MRPL4, BRINP2,
ACTG1, PLAU, SH3BGRL3, LRRC8A, PPAN-P2RY11, PSMD2, SAA2, CSNK1E, FBLIM1, TRAP1, CORO7-PAM16, NSUN5, ATP5F1D, POLR3H, RELT, DPH2, GLIPR1, ELOVL1, CDC34, AVPI1, KRT15, HBEGF, SSR4, MOB3A, IMPDH1,
FLNA, PRELID1, PHB2, DAPK3, KCNG1, MTLN, TAGLN2, HSPBP1, LSM7, CAPN15, EIF3G, WTIP, USP36, NPM3, CIAO2B, B4GALT3, GRWD1, PLIN3, POLR2F, GDPD5, CD320, CCNI, RELB, SLC35C1, ACTN4,
GPATCH4, ATG4B, TROAP, ZNHIT1, ARPC1B, SLC27A4, ITGA3, LZTS3, CSNK1D, ARMC6, DGKD, CD300A, RPL38, CTU1, ATF4, TRAPPC4, CTPS1, IER3, UBE2S, ILK, RAPGEF1, FSTL3, LAMB3, PTGES3L-AARSD1, OTUB1,
PPP1R15A, SLC5A6, RNF26, LRFN4, NRIP3, PLEC, ELOA, USB1, TMEM158, MRTO4, RAB1B, PRRX2, TNFAIP1, NLRP3, TMEM184B, THBS1, MELTF, TRAPPC3, NUBP2, FLNC, RPL30, CALB2, MBOAT7, CD151, SAR1A,
MCRIP1, DDA1, GRAMD1B, KIRREL3, ITGB5, PPP1R16A, YKT6, FXYD5, CCL20, WWC1, ANTXR2, UCK2, DCDC2C, TAPBP, STUB1, CXCL8, EIF3B, TFE3, CCL4L2, MEAK7, MGLL, DIAPH1, STARD3, CLTB, EXT1,
HPCAL1, PDCD11, PEX14, ELOF1, CANT1, ENG, PI4KB, HSPB8, DCTPP1, PLOD1, ALPL, OLAH, NECTIN2, NOTCH2, GATAD2A, ABL2, NFKB2, MED15, EIF5AL1, SLC25A19, RAB32, POMGNT1, CLK3, NOC2L, RPS15,
MZT2A, F12, TADA3, RPL35, AKT2, POLRMT, MAGOHB, ATP1A4, SIRPA, TAC4, AREG, ANXA3, CLPTM1, GRINA, TSSC4, GPR176, RPLP2, RPUSD1, RNF181, KCTD11, SYNJ2, PSMB7, BOLA2B, CORO1C, PLOD3,
HDGF, ABHD14A-ACY1, PPP1R14B, CMTM3, SGTA, QTGAL, SRF, DERL1, DDX56, PPP1R18, PRMT5, PLEKHM2, WDR77, RRP7A, NRBP1, CLPP, GIPC1, NOL6, TMOD1, PUS1, ARAP1, SOWAHC, EVA1A, MGRN1, POLR3D

Decreased expression (356):
LOXL4, EDN2, CLPTM1L, FOXS1, TMSB4X, DHRS2, BMP4, TUBA1B, TMEM37, TUBA3C, TUBB4B, MAGED1, GADD45B, RRM2, HSD17B4, CXCL14, PLCXD1, PCLAF, TUBA1A, MXD3, HSPA1A, ID1, CPA4, WNT11, CARHSP1,
MDK, MCM5, TNNI3, MCM6, SYNPO, TUBB, TPM1, PMEPA1, TYMS, COL1A1, F2R, TUBB2B, MCM3, SCX, AHNAK2, GSN, ZNF740, PCLO, C1orf198, SERPINH1, HR, TRIM16, TK1, E2F1, CSDC2,
SLC12A7, LAMA5, MCM7, MFAP2, HAPLN1, STMN1, RNF187, TNNT2, MAB21L4, FZD2, ROGDI, ASS1, LRRN1, ZKSCAN2, TUBA4A, PDLIM1, KCNJ3, TUBA1C, ANXA8L1, ALDH3B1, DDB2, LMCD1, WNT6, GINS2, FXYD6-FXYD2,
CALM2, CTSL, TRIR, SMAD6, UCP2, SSC4D, S100A4, GSTM4, GABARAP, EEF1A1, S100A10, CXXC5, CDKN1C, GPX1, ACKR3, GAMT, FDXR, NIPSNAP1, AKIP1, MUSK, TGM1, UBL4A, APLP1, HRCT1, PDXK,
DDIT4, RHOBTB3, GNAS, CD70, CNFN, GAS6, CNPY4, DAAM2, PLCD1, QPRT, SMIM29, MINDY4, MOV10, GPC1, TCP11L1, CBX2, BIRC7, C19orf81, WDR76, BEX3, IER5L, TFDP1, DNMT1, PTMA, NDN,
SDC3, RGMA, NME3, TOP2A, LOC102724023, CIRBP, JPT1, RASA4B, FOLR2, RAB7B, KANK2, GPR162, CENPM, OLFML3, DUT, LRIG1, APOBEC3B, CCDC80, SGCB, JUND, POLA2, TMEM106C, TP53I11, SOX4, CRIP2,
TP73, ANKRD2, EPHB3, RBP1, DYSF, C1QTNF12, KRT8, COL16A1, MISP, SPARC, IMPA2, SOCS1, TCF19, ALPP, HNRNPA2B1, CLIP3, TIMELESS, CLIC3, IDH2, GKN1, SAC3D1, IRS1, PLAC8, PAQR4, PRAME,
CENPF, ADGRG1, HNRNPD, FOXO6, ERG28, KRT10, ARL4C, FBXO5, RAB11FIP4, ABLIM1, ARSI, HNRNPM, RAP2B, RIMS3, ZNF467, SIVA1, SCD, SPACA6, ARL4D, NXN, HDGFL2, SNRPN, KRT80, FEN1, SYTL1,
CALM1, MN1, KPNB1, TPGS2, ANAPC11, PFN2, NPC2, CAV1, SERTAD3, RARRES2, TUFT1, MAGED4B, SENP1, ANXA2, CHMP1B, PALM3, MAGED2, HBP1, TNNT1, CACFD1, C6orf15, EFNA1, CA12, PARP2, WFS1,
NONO, TP53I3, PCIF1, ARHGEF40, RBM3, UBC, HEXIM1, ATP5PF, UNG, RAB43, TUBG1, GALNT17, ALOX5, MELK, MTA3, TRO, CLDND2, PODNL1, ARID1A, MLLT11, ANXA5, VPS72, E2F2, POLR1A, CDKN3,
TPT1, NOTCH3, CDKN2C, CYB5A, NAP1L1, CX3CL1, FTH1, PHPT1, NCAPD2, TEAD2, METAP1, SCPEP1, CDK4, ZDHHC12, SAMD11, GXYLT2, ZWINT, NACA, CADM3, RBFOX2, MIMS2, MCM4, HAGHL, SVBP, RNF103-CHMP3,
CROT, DDTL, HAUS4, ARL6IP1, SCRN2, TREX1, THOC6, WBP1, PYGO2, C1D, CCDC102A, FANCG, NREP, ARF5, PRIM1, PHGDH, TMSB15B, SPTAN1, VASN, AKR7A2, ASF1B, CFDP1, UBE2C, ABHD4, C11orf71,
VAMP1, PCOLCE, RAB26, MSH6, EHD2, AK5, TEF, DVL2, KTN1, PLXNB2, IFT22, ALDH3A2, ADAR, VDR, TCEA2, MARCKSL1, TSPAN31, CBX1, C1QTNF2, TLN1, NEFL, LYPD1, NCAPH2, TNRC6B, JADE1,
CHAMP1, PEX39, SYT8, PDK2, TMEM200C, EEF1A2, NPPC, PIK3IP1, LMO1, PLK2, RCOR3, ING3, GLIPR2, SLC38A2, STON1, ZFYVE26, SDC1, AMPH, RPRD2, NINJ1, SEMA3F, MAGEA1, CREB3L1, NANOS3, REXO2,
LDLRAD4, PARP14, SH3BP5, PHLDB1, CDC6, SALL2
